Organism: Homo sapiens
Source: Harmonizome dataset LINCS L1000 CMAP Chemical Perturbation Consensus Signatures
Set type: small molecule perturbation
Association: gene-small molecule associations by differential expression of gene following small molecule perturbation
Measurement: gene expression by L1000 assay

Increased expression (52):
- PSMD10 (proteasome 26S subunit, non-ATPase 10)
- MAD1L1 (mitotic arrest deficient 1 like 1)
- IKBKG (inhibitor of nuclear factor kappa B kinase regulatory subunit gamma)
- CSTF2 (cleavage stimulation factor subunit 2)
- GGCT (gamma-glutamylcyclotransferase)
- CISH (cytokine inducible SH2 containing protein)
- AP5Z1 (adaptor related protein complex 5 subunit zeta 1)
- AMMECR1 (AMMECR nuclear protein 1)
- RNF167 (ring finger protein 167)
- ATG4A (autophagy related 4A cysteine peptidase)
- IFNAR2 (interferon alpha and beta receptor subunit 2)
- GUCY1A1 (guanylate cyclase 1 soluble subunit alpha 1)
- TPP1 (tripeptidyl peptidase 1)
- PSMF1 (proteasome inhibitor subunit 1)
- ICAM2 (intercellular adhesion molecule 2)
- ZMIZ2 (zinc finger MIZ-type containing 2)
- PSTPIP1 (proline-serine-threonine phosphatase interacting protein 1)
- ETV7 (ETS variant transcription factor 7)
- MPP1 (MAGUK p55 scaffold protein 1)
- HNRNPH2 (heterogeneous nuclear ribonucleoprotein H2)
- MLF2 (myeloid leukemia factor 2)
- IL2RB (interleukin 2 receptor subunit beta)
- UROD (uroporphyrinogen decarboxylase)
- NOS3 (nitric oxide synthase 3)
- EPCAM (epithelial cell adhesion molecule)
- TSR2 (TSR2 ribosome maturation factor)
- CASP7 (caspase 7)
- NSFL1C (NSFL1 cofactor)
- DAAM2 (dishevelled associated activator of morphogenesis 2)
- HOXA2 (homeobox A2)
- TROAP (trophinin associated protein)
- CALR (calreticulin)
- PDE1B (phosphodiesterase 1B)
- MIIP (migration and invasion inhibitory protein)
- CTRL (chymotrypsin like)
- SRPRA (SRP receptor subunit alpha)
- UGGT1 (UDP-glucose glycoprotein glucosyltransferase 1)
- MUTYH (mutY DNA glycosylase)
- SELPLG (selectin P ligand)
- TAPBP (TAP binding protein)
- ANO1 (anoctamin 1)
- GUCY1B1 (guanylate cyclase 1 soluble subunit beta 1)
- LAMP2 (lysosome associated membrane protein 2)
- CXCR3 (C-X-C motif chemokine receptor 3)
- CALM3 (calmodulin 3)
- SERPIND1 (serpin family D member 1)
- ESRP2 (epithelial splicing regulatory protein 2)
- EMILIN1 (elastin microfibril interfacer 1)
- LILRB2 (leukocyte immunoglobulin like receptor B2)
- ITGAX (integrin subunit alpha X)
- APOL6 (apolipoprotein L6)
- TNFRSF25 (TNF receptor superfamily member 25)

Decreased expression (53):
- POLR2I (RNA polymerase II subunit I)
- TMEM243 (transmembrane protein 243)
- COX6B1 (cytochrome c oxidase subunit 6B1)
- EIF3K (eukaryotic translation initiation factor 3 subunit K)
- RGS13 (regulator of G protein signaling 13)
- TBCB (tubulin folding cofactor B)
- TMEM147 (transmembrane protein 147)
- UQCRFS1 (ubiquinol-cytochrome c reductase, Rieske iron-sulfur polypeptide 1)
- CLCA4 (chloride channel accessory 4)
- TENM3 (teneurin transmembrane protein 3)
- TAF5L (TATA-box binding protein associated factor 5 like)
- ID2 (inhibitor of DNA binding 2)
- GMFB (glia maturation factor beta)
- PSMD8 (proteasome 26S subunit, non-ATPase 8)
- ERCC4 (ERCC excision repair 4, endonuclease catalytic subunit)
- ELOB (elongin B)
- ANXA2 (annexin A2)
- SLC35G2 (solute carrier family 35 member G2)
- BTG1 (BTG anti-proliferation factor 1)
- ACAT2 (acetyl-CoA acetyltransferase 2)
- TSHZ2 (teashirt zinc finger homeobox 2)
- COG5 (component of oligomeric golgi complex 5)
- CRK (CRK proto-oncogene, adaptor protein)
- PLEKHJ1 (pleckstrin homology domain containing J1)
- HDDC2 (HD domain containing 2)
- PLPP1 (phospholipid phosphatase 1)
- DES (desmin)
- BUD31 (BUD31 spliceosome associated protein)
- ARHGEF28 (Rho guanine nucleotide exchange factor 28)
- ZFP30 (ZFP30 zinc finger protein)
- ADAM17 (ADAM metallopeptidase domain 17)
- GNA14 (G protein subunit alpha 14)
- CA7 (carbonic anhydrase 7)
- THSD7A (thrombospondin type 1 domain containing 7A)
- SDHAF1 (succinate dehydrogenase complex assembly factor 1)
- MYOZ3 (myozenin 3)
- TMEM43 (transmembrane protein 43)
- CA4 (carbonic anhydrase 4)
- ANK2 (ankyrin 2)
- ARHGEF38 (Rho guanine nucleotide exchange factor 38)
- ANKRD27 (ankyrin repeat domain 27)
- AOX1 (aldehyde oxidase 1)
- VDAC2 (voltage dependent anion channel 2)
- LSM14A (LSM14A mRNA processing body assembly factor)
- RNF7 (ring finger protein 7)
- BACH2 (BACH transcriptional regulator 2)
- CSNK1G3 (casein kinase 1 gamma 3)
- SLC6A15 (solute carrier family 6 member 15)
- UBA2 (ubiquitin like modifier activating enzyme 2)
- MEP1B (meprin A subunit beta)
- BLTP3B (bridge-like lipid transfer protein family member 3B)
- BBIP1 (BBSome interacting protein 1)
- POPDC3 (popeye domain cAMP effector 3)

Gene list: BRD-K82957261
